# BRD-K87947740

Organism: Homo sapiens
Source: Harmonizome dataset LINCS L1000 CMAP Chemical Perturbation Consensus Signatures
Set type: small molecule perturbation
Association: gene-small molecule associations by differential expression of gene following small molecule perturbation
Measurement: gene expression by L1000 assay

Increased expression (43):
- KDELR2 (KDEL endoplasmic reticulum protein retention receptor 2)
- SYNGR3 (synaptogyrin 3)
- CRCP (CGRP receptor component)
- STX1A (syntaxin 1A)
- FRS2 (fibroblast growth factor receptor substrate 2)
- TMEM45A (transmembrane protein 45A)
- NELL2 (neural EGFL like 2)
- PPP2R2B (protein phosphatase 2 regulatory subunit Bbeta)
- ZNF432 (zinc finger protein 432)
- PTCH1 (patched 1)
- STAT5B (signal transducer and activator of transcription 5B)
- NAGA (alpha-N-acetylgalactosaminidase)
- RIMBP2 (RIMS binding protein 2)
- PITX1 (paired like homeodomain 1)
- GNAO1 (G protein subunit alpha o1)
- PTPRN2 (protein tyrosine phosphatase receptor type N2)
- GZMK (granzyme K)
- FOXF1 (forkhead box F1)
- DUSP2 (dual specificity phosphatase 2)
- LTBP1 (latent transforming growth factor beta binding protein 1)
- PPFIA3 (PPFI scaffold protein A3)
- SERPINI1 (serpin family I member 1)
- SELENOP (selenoprotein P)
- PHACTR1 (phosphatase and actin regulator 1)
- WFDC1 (WAP four-disulfide core domain 1)
- R3HDM4 (R3H domain containing 4)
- INA (internexin neuronal intermediate filament protein alpha)
- HLA-DRB6 (major histocompatibility complex, class II, DR beta 6 (pseudogene))
- RAB6B (RAB6B, member RAS oncogene family)
- B4GALT4 (beta-1,4-galactosyltransferase 4)
- LSM14B (LSM family member 14B)
- IL2RB (interleukin 2 receptor subunit beta)
- TIMELESS (timeless circadian regulator)
- MANSC1 (MANSC domain containing 1)
- CDH12 (cadherin 12)
- CYCS (cytochrome c, somatic)
- TNFSF13 (TNF superfamily member 13)
- MEFV (MEFV innate immunity regulator, pyrin)
- BAG1 (BAG cochaperone 1)
- HNRNPUL1 (heterogeneous nuclear ribonucleoprotein U like 1)
- ADAMTSL3 (ADAMTS like 3)
- RNF167 (ring finger protein 167)
- ETV7 (ETS variant transcription factor 7)

Decreased expression (80):
TBP, RHEBP1, CCT4, GRB7, PHF11, RPL7A, FSD1, FHIT, METTL13, GRIN2D, GPR63, ABCD4, SEC31B, ARHGEF7, HRH3, MGMT, NCOA2, NRDE2, NUP85, GNRH1, MOS, CCDC70, TLR6, IKZF1, RUNX1,
AKR7A3, RPS24, ARHGEF6, HPS1, PIK3CA, KCNJ1, NSMCE4A, TIAL1, TSSK1B, CLDN8, CDH16, MRAP, RPLP0, CBFA2T3, TCF7L2, ZNF442, CACNA1B, TEX30, OR1A2, MOCS1, SOX1, GNPAT, SEC24B, ZDHHC6, CCHCR1,
SCRT1, POP1, GDF9, H3-4, GPR173, SLC4A10, ATXN3L, GUCY2D, ZMYM2, OPRPN, SLC35D1, ALDOB, DISC1, KCNK13, GRIK4, ANGPT2, CATSPERG, WDR59, CDC16, RAP1GDS1, RPL37, CD1E, MSH4, EEF1A1, PAPOLB,
CLN3, SH2D3C, KLHL11, EMC8, MYO15B
